CRCGN015_MCF10A.WT.HP_24H:J02
Homo sapiens, Harmonizome dataset Carcinogenome Chemical Perturbation Carcinogenicity Signatures

hydrazobenzene 33.99 um perturbation at 24 h in MCF10A.WT.HP (Carcinogenome)

Set type: small molecule perturbation
Association: gene-small molecule perturbation associations by differential expression of gene following small molecule perturbation
Measurement: gene expression by L1000 assay

Increased expression (10):
- IDE (insulin degrading enzyme)
- DCUN1D4 (defective in cullin neddylation 1 domain containing 4)
- IGHMBP2 (immunoglobulin mu DNA binding protein 2)
- PMAIP1 (phorbol-12-myristate-13-acetate-induced protein 1)
- APOE (apolipoprotein E)
- TIMM22 (translocase of inner mitochondrial membrane 22)
- CTNNAL1 (catenin alpha like 1)
- CEBPD (CCAAT enhancer binding protein delta)
- LORICRIN (loricrin cornified envelope precursor protein)
- SLC35A1 (solute carrier family 35 member A1)

Decreased expression (15):
- TEX10 (testis expressed 10)
- KIF20A (kinesin family member 20A)
- CDC20 (cell division cycle 20)
- TARBP1 (tRNA guanosine 2 -O-methyltransferase TARBP1)
- TNIP1 (TNFAIP3 interacting protein 1)
- ZDHHC6 (zDHHC palmitoyltransferase 6)
- SCYL3 (SCY1 like pseudokinase 3)
- COG2 (component of oligomeric golgi complex 2)
- HSPA1A (heat shock protein family A (Hsp70) member 1A)
- TKT (transketolase)
- STAT1 (signal transducer and activator of transcription 1)
- KRT19 (keratin 19)
- IL1A (interleukin 1 alpha)
- MYL1 (myosin light chain 1)
- TNNC2 (troponin C2, fast skeletal type)
